Gene list: ST6GAL2
Species: Homo sapiens
Database: Harmonizome dataset CM4AI KOLF21J CRISPRi Gene Perturbation Atlas
Description: ST6 beta-galactosamide alpha-2,6-sialyltranferase 2. This locus encodes a sialyltransferase. The encoded type II transmembrane protein catalyzes the transfer of sialic acid from CMP to an oligosaccharide substrate. Polymorphisms at this locus may be associated with variations in risperidone response in schizophrenic patients. Alternatively spliced transcript variants have been described. [provided by RefSeq, Jan 2012] (NCBI Entrez Gene Database, 84620)
Set type: gene perturbation
Association: gene-gene perturbation associations by differential expression of gene A following perturbation of gene B
Measurement: gene expression by RNA-seq

Increased expression (241):
TEX29 UNC93A COL9A2 SLC28A2 FAM90A1 KLK6 SFTPD TNFAIP6 XKR3 PRB2 POU2F3 PARP15 CLPSL1 TAS1R1 LRRC3 CHRFAM7A BMX TMPRSS11D SCN2B UGT1A8 OVGP1 OTOP2 SPMAP2L B3GNT4 SLC26A7
PTH2 CLEC19A BSND TRPC6 IL22RA1 HES4 DDN ADRB2 MUC6 TOMM20L SERPINE3 LYVE1 ZNF556 C8orf74 NUDT18 DLL4 S100A5 NPIPA7 MUC22 OR8S1 CPLX4 PRR29 ANKK1 DPPA3 GYPE
C19orf67 SPINT3 C11orf86 REN AVPR2 SHISA7 RLN1 FAM229A RTP3 FAM167A DPEP2NB KY ALX1 RD3 SRGN FMOD SLC2A2 IGSF22 FOXC1 ARMCX5-GPRASP2 ELFN2 ANGPTL8 CFAP65 CPNE8-AS1 LOC124904542
ZNF593OS SMIM43 ODAPH CHCT1 H4C2 CPHXL2 GGTA1 MROH5 HNF1B LBHD1 LOX HRH4 PLEKHG7 ELF4 AGTR1 ZACN SRMS LILRA6 PVRIG OR2A1 OR5H2 DLK1 ASIC3 PLEK2 TPTE
CALCA GOLGA6L4 ZSWIM2 FAM43B CAPN14 SLC5A9 SCX BAHCC1 SPAG11B CAMK2A P2RY10 SERPIND1 RRH FCN3 ALS2CL AGR2 SIAH3 SPATA9 PTPN22 BATF2 LPAR5 PSORS1C2 KCNJ10 NPIPB15 ENTPD3
LCN2 CDHR2 OAZ3 CXCR2 CLRN1 C11orf96 GPR12 EXTL1 NLRC3 RANBP3L RSAD2 CCDC27 ZNF132 GNA15 CCDC152 PCDHGB1 CHAT ABCA4 PGM5 WFDC11 POPDC2 REEP1 APOA1 GHRH SEL1L2
LY6G6D NPR3 ADAP1 BHMT PRSS21 XCR1 RTN4RL1 C4BPA NR5A1 AGBL4 IL10RA ZGLP1 TF PENK ITGA11 SAP25 SLC6A20 SIGLEC11 PAICS SCART1 ASAP2 CFAP77 NPTX2 HLA-DRB1 SEMA6C
ANKS1A CRPPA CEP68 OCA2 CLEC2L SAP30BP PPP1R12A SETDB1 CPNE8 MRAP FKBP6 RIBC2 ACP5 ZBTB12 LONRF2 FNDC7 ABHD17C IGFBP5 CLDN1 DIPK2A SIGIRR FAM117B DPY19L2 ALOX12 ZNF282
CLTC TCAF1 DDX21 LOXL2 DCLK1 CDIPT NALF2 RABAC1 RAB5IF PREPL KPNA1 LIMCH1 MIIP FOXK1 PAK1IP1 MYL12B TOMM6 SRP14 ATAT1 PRRC2C GRM3 ZNF138 KANK1 SYT6 NUDT4
CDADC1 TAC3 NDUFS3 ARL2BP UBTD2 HABP4 SPTLC1 CHD8 CLN8 BTBD18 TLR2 NDUFA5 RHOD KATNIP PRMT1 METTL14

Decreased expression (122):
ZNF487 CIITA TCTA FBXL13 AKR1C1 ALK TECPR1 CYB561D1 AMACR SLC2A1 OR2A7 GBA1 IL21R RPH3A SGCG JHY GRIN1 ICAM1 SEMG1 FNDC9 SULT1A2 PCDHGB4 CASS4 ANXA9 DNAJC28
LYNX1 TGFB3 HPD ASF1A CX3CL1 SIGLEC15 GLB1L2 CSF1 PRSS41 SLC35D3 RHBDL1 HORMAD2 C1orf167 UPB1 BDKRB2 EOLA2 PLPP4 SLITRK3 CPEB2 PCDHGA6 PAFAH1B2 ERMAP GCLC TNNT2 OSCP1
CIMAP3 AMMECR1 HCN3 FAM124B BAALC GTPBP4 GATC C10orf95 LCK MINDY2 C4orf51 PTH2R BCL11B IRX2 GPHA2 TOR4A PDK2 SEZ6 PGF ZNF572 PI4K2B CFTR ERC1 TMEM253 SLITRK4
PRSS3 CCDC88C MDFI ATP8B3 MFAP1 ZMIZ2 KIAA0232 CYC1 H3C1 NRP2 SMG9 RHOU PLBD2 EEF1A2 TLL1 GTF2A1 ZNF658 ZNF829 TMEM114 INSR DIAPH3 TLK1 CREG1 PTPMT1 RTL10
SPATA16 ZNF394 IMP3 DPH2 NUP153 RMP24 TTC9C WDR11 ABCC5 EXOSC1 OOEP TOM1L2 PABIR3 GNA14 KDM7A CKMT1B WFDC2 NPAS2 SAV1 FAM3A VANGL2 ADGRV1
